Gene list: BRD-K29395450_PIK-93_MCF7_24_h_10_um
Species: Homo sapiens
Database: Harmonizome dataset LINCS L1000 CMAP Signatures of Differentially Expressed Genes for Small Molecules
Set type: small molecule perturbation
Association: gene-small molecule associations by differential expression of gene following small molecule perturbation
Measurement: gene expression by L1000 assay

Increased expression (109):
- RARRES1 (retinoic acid receptor responder 1)
- DDX42 (DEAD-box helicase 42)
- HES1 (hes family bHLH transcription factor 1)
- SLC35E2B (solute carrier family 35 member E2B)
- OPTN (optineurin)
- BRD2 (bromodomain containing 2)
- MXI1 (MAX interactor 1, dimerization protein)
- RALGDS (ral guanine nucleotide dissociation stimulator)
- H2AC6 (H2A clustered histone 6)
- CCNG1 (cyclin G1)
- HMOX1 (heme oxygenase 1)
- ST6GALNAC2 (ST6 N-acetylgalactosaminide alpha-2,6-sialyltransferase 2)
- SH3YL1 (SH3 and SYLF domain containing 1)
- SFRP1 (secreted frizzled related protein 1)
- CAMK2N1 (calcium/calmodulin dependent protein kinase II inhibitor 1)
- HBP1 (HMG-box transcription factor 1)
- WDR45 (WD repeat domain 45)
- SLC38A1 (solute carrier family 38 member 1)
- NOP53 (NOP53 ribosome biogenesis factor)
- SNHG32 (small nucleolar RNA host gene 32)
- AMIGO2 (adhesion molecule with Ig like domain 2)
- STX1A (syntaxin 1A)
- ZNF277 (zinc finger protein 277)
- NEAT1 (nuclear paraspeckle assembly transcript 1)
- GADD45B (growth arrest and DNA damage inducible beta)
- RPL28 (ribosomal protein L28)
- RPL4 (ribosomal protein L4)
- TOB1 (transducer of ERBB2, 1)
- KLHL24 (kelch like family member 24)
- EIF4B (eukaryotic translation initiation factor 4B)
- CD55 (CD55 molecule (Cromer blood group))
- ERBB3 (erb-b2 receptor tyrosine kinase 3)
- ITGB5 (integrin subunit beta 5)
- IGF1R (insulin like growth factor 1 receptor)
- NUPR1 (nuclear protein 1, transcriptional regulator)
- SEC11A (SEC11 homolog A, signal peptidase complex subunit)
- SPATA20 (spermatogenesis associated 20)
- HSD17B11 (hydroxysteroid 17-beta dehydrogenase 11)
- SAT1 (spermidine/spermine N1-acetyltransferase 1)
- CCNB1IP1 (cyclin B1 interacting protein 1)
- GBP2 (guanylate binding protein 2)
- CSGALNACT1 (chondroitin sulfate N-acetylgalactosaminyltransferase 1)
- NDRG1 (N-myc downstream regulated 1)
- TXNIP (thioredoxin interacting protein)
- RAP1GAP (RAP1 GTPase activating protein)
- PNRC1 (proline rich nuclear receptor coactivator 1)
- ALDH3B1 (aldehyde dehydrogenase 3 family member B1)
- MSLN (mesothelin)
- SLC16A5 (solute carrier family 16 member 5)
- TSC22D3 (TSC22 domain family member 3)
- POLR1D (RNA polymerase I and III subunit D)
- SERPINF1 (serpin family F member 1)
- NEFL (neurofilament light chain)
- S100P (S100 calcium binding protein P)
- KDM5B (lysine demethylase 5B)
- ERBB2 (erb-b2 receptor tyrosine kinase 2)
- ABCC3 (ATP binding cassette subfamily C member 3)
- GOLGA8A (golgin A8 family member A)
- FXR1 (FMR1 autosomal homolog 1)
- MYLIP (myosin regulatory light chain interacting protein)
- NR4A2 (nuclear receptor subfamily 4 group A member 2)
- PERP (p53 apoptosis effector related to PMP22)
- RB1CC1 (RB1 inducible coiled-coil 1)
- PIK3IP1 (phosphoinositide-3-kinase interacting protein 1)
- TM4SF1 (transmembrane 4 L six family member 1)
- GOLGA8H (golgin A8 family member H)
- RIOK3 (RIO kinase 3)
- SRSF7 (serine and arginine rich splicing factor 7)
- TSKU (tsukushi, small leucine rich proteoglycan)
- CCN2 (cellular communication network factor 2)
- RND3 (Rho family GTPase 3)
- LETMD1 (LETM1 domain containing 1)
- FOXO4 (forkhead box O4)
- HDAC5 (histone deacetylase 5)
- DUSP4 (dual specificity phosphatase 4)
- BNIP3L (BCL2 interacting protein 3 like)
- SNX1 (sorting nexin 1)
- PILRB (paired immunoglobin like type 2 receptor beta)
- H2BC8 (H2B clustered histone 8)
- EIF3F (eukaryotic translation initiation factor 3 subunit F)
- RPL31 (ribosomal protein L31)
- KLF6 (KLF transcription factor 6)
- CCNG2 (cyclin G2)
- CD44 (CD44 molecule (IN blood group))
- DDIT3 (DNA damage inducible transcript 3)
- RSRP1 (arginine and serine rich protein 1)
- BTG1 (BTG anti-proliferation factor 1)
- RPL36 (ribosomal protein L36)
- DHRS3 (dehydrogenase/reductase 3)
- MBTPS1 (membrane bound transcription factor peptidase, site 1)
- GPNMB (glycoprotein nmb)
- EEIG1 (estrogen-induced osteoclastogenesis regulator 1)
- OSBPL1A (oxysterol binding protein like 1A)
- KYNU (kynureninase)
- 1060P11.3
- YPEL5 (yippee like 5)
- CDK19 (cyclin dependent kinase 19)
- TOMM20 (translocase of outer mitochondrial membrane 20)
- RBKS (ribokinase)
- PKD1P1 (polycystin 1, transient receptor potential channel interacting pseudogene 1)
- DUSP1 (dual specificity phosphatase 1)
- IGBP1 (immunoglobulin binding protein 1)
- EIF3L (eukaryotic translation initiation factor 3 subunit L)
- GTPBP8 (GTP binding protein 8)
- GCC2 (GRIP and coiled-coil domain containing 2)
- EIF3D (eukaryotic translation initiation factor 3 subunit D)
- HLA-E (major histocompatibility complex, class I, E)
- ATF4 (activating transcription factor 4)
- CCNI (cyclin I)

Decreased expression (65):
- CD36 (CD36 molecule (CD36 blood group))
- MCM10 (minichromosome maintenance 10 replication initiation factor)
- ACOT7 (acyl-CoA thioesterase 7)
- ARL4C (ARF like GTPase 4C)
- NCAPD3 (non-SMC condensin II complex subunit D3)
- KCTD12 (potassium channel tetramerization domain containing 12)
- EBP (EBP cholestenol delta-isomerase)
- SMC2 (structural maintenance of chromosomes 2)
- GINS1 (GINS complex subunit 1)
- ZWINT (ZW10 interacting kinetochore protein)
- DTL (denticleless E3 ubiquitin protein ligase adapter)
- FAH (fumarylacetoacetate hydrolase)
- ATP1B1 (ATPase Na+/K+ transporting subunit beta 1)
- SORD (sorbitol dehydrogenase)
- GALE (UDP-galactose-4-epimerase)
- SKP2 (S-phase kinase associated protein 2)
- CDK2 (cyclin dependent kinase 2)
- FEN1 (flap structure-specific endonuclease 1)
- MSH6 (mutS homolog 6)
- FASN (fatty acid synthase)
- SNRNP25 (small nuclear ribonucleoprotein U11/U12 subunit 25)
- PBK (PDZ binding kinase)
- MCM2 (minichromosome maintenance complex component 2)
- ENO1 (enolase 1)
- SERPINA1 (serpin family A member 1)
- POLR3K (RNA polymerase III subunit K)
- DSCC1 (DNA replication and sister chromatid cohesion 1)
- GUCY1A1 (guanylate cyclase 1 soluble subunit alpha 1)
- PPP2R1B (protein phosphatase 2 scaffold subunit Abeta)
- UCK2 (uridine-cytidine kinase 2)
- MYBL2 (MYB proto-oncogene like 2)
- DHCR7 (7-dehydrocholesterol reductase)
- B3GNT1
- RFC3 (replication factor C subunit 3)
- ACAT2 (acetyl-CoA acetyltransferase 2)
- RRM2 (ribonucleotide reductase regulatory subunit M2)
- CCNA2 (cyclin A2)
- HELLS (helicase, lymphoid specific)
- MCM4 (minichromosome maintenance complex component 4)
- HOXA10 (homeobox A10)
- SCD (stearoyl-CoA desaturase)
- TMPO (thymopoietin)
- TFRC (transferrin receptor)
- CDC25A (cell division cycle 25A)
- TOR3A (torsin family 3 member A)
- TUBB6 (tubulin beta 6 class V)
- PTHLH (parathyroid hormone like hormone)
- RAD51C (RAD51 paralog C)
- SLC16A1 (solute carrier family 16 member 1)
- CDC42 (cell division cycle 42)
- CCNE2 (cyclin E2)
- NAT1 (N-acetyltransferase 1)
- MCM3 (minichromosome maintenance complex component 3)
- FABP5 (fatty acid binding protein 5)
- MCM6 (minichromosome maintenance complex component 6)
- CA2 (carbonic anhydrase 2)
- RRM1 (ribonucleotide reductase catalytic subunit M1)
- PDSS1 (decaprenyl diphosphate synthase subunit 1)
- LMNB1 (lamin B1)
- CDK1 (cyclin dependent kinase 1)
- PFKFB3 (6-phosphofructo-2-kinase/fructose-2,6-biphosphatase 3)
- CDC6 (cell division cycle 6)
- GINS2 (GINS complex subunit 2)
- EFEMP1 (EGF-like fibulin extracellular matrix protein 1)
- PRPF4 (pre-mRNA splicing tri-snRNP complex factor PRPF4)
